Tucidinostat_SW 1271
Homo sapiens, Harmonizome dataset Tahoe Therapeutics Tahoe 100M Perturbation Atlas

Tucidinostat perturbation in SW 1271 cell line (Tahoe Therapeutics)

Set type: drug perturbation
Association: gene-drug perturbation associations by differential expression of gene following drug perturbation
Measurement: gene expression by RNA-seq

Increased expression (100):
- FNDC3B (fibronectin type III domain containing 3B)
- IGFBP3 (insulin like growth factor binding protein 3)
- PHLDB2 (pleckstrin homology like domain family B member 2)
- SVIL (supervillin)
- AHNAK (AHNAK nucleoprotein)
- ANGPTL4 (angiopoietin like 4)
- FMNL2 (formin like 2)
- HMGA2 (high mobility group AT-hook 2)
- FTH1 (ferritin heavy chain 1)
- SDC4 (syndecan 4)
- PLOD2 (procollagen-lysine,2-oxoglutarate 5-dioxygenase 2)
- AKAP12 (A-kinase anchoring protein 12)
- EGFR (epidermal growth factor receptor)
- IER3 (immediate early response 3)
- THSD4 (thrombospondin type 1 domain containing 4)
- BICD1 (BICD cargo adaptor 1)
- SH3KBP1 (SH3 domain containing kinase binding protein 1)
- FLNB (filamin B)
- PRR16 (proline rich 16)
- SERPINE2 (serpin family E member 2)
- SKIL (SKI like proto-oncogene)
- INTS6 (integrator complex subunit 6)
- SEMA3C (semaphorin 3C)
- UBE2E1 (ubiquitin conjugating enzyme E2 E1)
- KCNMA1 (potassium calcium-activated channel subfamily M alpha 1)
- RIGI (RNA sensor RIG-I)
- RAI14 (retinoic acid induced 14)
- HERC4 (HECT and RLD domain containing E3 ubiquitin protein ligase 4)
- ZMYND8 (zinc finger MYND-type containing 8)
- CD55 (CD55 molecule (Cromer blood group))
- TBC1D8 (TBC1 domain family member 8)
- SLC38A2 (solute carrier family 38 member 2)
- BMPR2 (bone morphogenetic protein receptor type 2)
- PRSS23 (serine protease 23)
- RNF213 (ring finger protein 213)
- NDRG1 (N-myc downstream regulated 1)
- ZC3HAV1 (zinc finger CCCH-type containing, antiviral 1)
- FNDC3A (fibronectin type III domain containing 3A)
- BAIAP2L1 (BAR/IMD domain containing adaptor protein 2 like 1)
- ITGA2 (integrin subunit alpha 2)
- TMSB10 (thymosin beta 10)
- SLC25A37 (solute carrier family 25 member 37)
- DDX60 (DExD/H-box helicase 60)
- UBE2E2 (ubiquitin conjugating enzyme E2 E2)
- MAP4K4 (mitogen-activated protein kinase kinase kinase kinase 4)
- NAMPT (nicotinamide phosphoribosyltransferase)
- SOD2 (superoxide dismutase 2)
- ARHGEF28 (Rho guanine nucleotide exchange factor 28)
- EGR1 (early growth response 1)
- NR3C1 (nuclear receptor subfamily 3 group C member 1)
- ITGAV (integrin subunit alpha V)
- TGFBR2 (transforming growth factor beta receptor 2)
- IFITM3 (interferon induced transmembrane protein 3)
- DGKD (diacylglycerol kinase delta)
- CYTH1 (cytohesin 1)
- BPTF (bromodomain PHD finger transcription factor)
- TCF12 (transcription factor 12)
- ASAP1 (ArfGAP with SH3 domain, ankyrin repeat and PH domain 1)
- MARCKS (myristoylated alanine rich protein kinase C substrate)
- ANXA2 (annexin A2)
- INSIG1 (insulin induced gene 1)
- ZBTB20 (zinc finger and BTB domain containing 20)
- BASP1 (brain abundant membrane attached signal protein 1)
- IL1RAP (interleukin 1 receptor accessory protein)
- SPOCK1 (SPARC (osteonectin), cwcv and kazal like domains proteoglycan 1)
- HLA-A (major histocompatibility complex, class I, A)
- NPAS2 (neuronal PAS domain protein 2)
- CCL5 (C-C motif chemokine ligand 5)
- JMJD1C (jumonji domain containing 1C)
- IMMP2L (inner mitochondrial membrane peptidase subunit 2)
- MYO1E (myosin IE)
- LPP (LIM domain containing preferred translocation partner in lipoma)
- PCED1B (PC-esterase domain containing 1B)
- CITED2 (Cbp/p300 interacting transactivator with ED-rich tail 2)
- LAMA5 (laminin subunit alpha 5)
- PLEKHA5 (pleckstrin homology domain containing A5)
- WWOX (WW domain containing oxidoreductase)
- PAG1 (phosphoprotein membrane anchor with glycosphingolipid microdomains 1)
- TAF15 (TATA-box binding protein associated factor 15)
- TPT1 (tumor protein, translationally-controlled 1)
- CAV1 (caveolin 1)
- KLHL29 (kelch like family member 29)
- SEMA3A (semaphorin 3A)
- MTHFD1L (methylenetetrahydrofolate dehydrogenase (NADP+ dependent) 1 like)
- PLAUR (plasminogen activator, urokinase receptor)
- PDGFA (platelet derived growth factor subunit A)
- SLCO4A1 (solute carrier organic anion transporter family member 4A1)
- PDE8A (phosphodiesterase 8A)
- GNPDA1 (glucosamine-6-phosphate deaminase 1)
- AHR (aryl hydrocarbon receptor)
- CTSC (cathepsin C)
- RAB27A (RAB27A, member RAS oncogene family)
- DOCK3 (dedicator of cytokinesis 3)
- LRRFIP1 (LRR binding FLII interacting protein 1)
- UBC (ubiquitin C)
- SATB2 (SATB homeobox 2)
- MAP3K5 (mitogen-activated protein kinase kinase kinase 5)
- TANC2 (tetratricopeptide repeat, ankyrin repeat and coiled-coil containing 2)
- TSC22D1 (TSC22 domain family member 1)
- EZR (ezrin)

Decreased expression (100):
GAPDH TOP2A GOLGA4 TAF1D RBM39 TPX2 CENPF SMYD3 HSP90AA1 HNRNPA2B1 NUP58 PTMA YBX3 ANLN SPAG9 CKAP5 CHD1 KIF5B PABPC1 CKAP2 WAC ATM NAP1L1 CALM2 ANKRD28
CPNE1 HNRNPU LDHA MRE11 SMC4 HNRNPH1 TXNRD1 RDX CBFA2T2 PDE4D NIPBL MATR3 TBC1D5 SNX14 RB1CC1 HSP90AB1 CLTC ANKRD12 TM9SF2 TAS2R14 SPTBN1 SETD5 PPFIA1 NUCKS1 UACA
NKTR IARS1 TPR YAP1 ASPM BCAS3 DEK DIAPH3 NCAPD2 KIF4A RRBP1 GOLT1B PHF20 HMGB2 HSPA8 SBNO1 CEP57 BUB1 NPM1 LMO7 NAV2 NCKAP1 PNISR RSRC2 TFRC
APOLD1 LRPPRC AP3B1 PUM2 NFAT5 METTL15 ZC3H13 MKI67 PHC3 AKAP10 GAS2L3 CRIM1 PPP6R3 KIF23 RPL15 YWHAZ WDPCP AP2B1 HMMR OSBPL6 PHIP TMEM167A AHCTF1 CLINT1 PICALM
